MAP2K3 knockdown 96h A375
Homo sapiens, Enrichr library L1000 Kinase and GPCR Perturbations

Set type: genes differentially expressed after knockdown, knockout, mutation or overexpression of the named gene
Resource: https://clue.io/

Up-regulated or higher (300):
OR2H1, IFIH1, AVPR1A, TSSK1B, ARNT, FLT4, GID4, LRCH1, HR44, RNF187, TOP3B, APC2, SP110, IFT140, CYLC1, P2RX6, LINC00652, SRC, NUFIP1, RBMXL2, MED25, ANKH, PRDM9, LBX1, ADAM30,
LOC100272228, FLJ13224, HECW1, KRTAP2-4, FGF6, RGS6, FLJ11292, ZNF391, C22orf31, GGTLC2, EPHA1, FLRT1, FOXO4, APBB3, LRRC14, ARSD, RS1, DOCK3, PSORS1C1, FLJ21369, HCG9, MEAK7, NUBPL, DELEC1, PIP5K1B,
ZNF446, TLX2, HIF3A, HRH3, PPP2R5E, KIR3DS1, RUNX1T1, ZNF205-AS1, AGGF1, DDR1-DT, P2RX3, PCDHA2, LARGE1, AAK1, MAL, ZNF771, SP100, COL8A1, FOXB1, CYP2A7P1, GBX2, PHF3, ULK4, LOC729164, TCHH,
TBX1, NPY4R, TUBB7P, SESN1, TTYH1, HS3ST3B1, EIF4E2, SNRNP70, MFSD11, HCG26, KLHL29, PFKFB2, INTS9, NGRN, TSKS, LOC57399, RALB, GP9, SNX1, MTRF1L, ADAM17, TICAM1, CTIF, PALLD, ZNF696,
ALOX12, CACNG5, BFSP2, LZTR1, TRPM6, TAAR5, CASKIN2, R3HDM1, CLDN11, CRKL, TAB1, NMUR1, EVC, DNAH3, TASL, HES2, DOCK6, LOC647070, NPPC, TEX13B, PDZD7, WBP4, GFM1, PPP4R4, ENTREP2,
DNAH2, GSG1, PRAMEF12, GTF2F1, ADRB1, ZC2HC1C, TACR1, ADAMTS20, ANKRD53, RNPEPL1, SLC24A2, TMEM50A, HESX1, TLL2, FUT9, PEX16, CCDC177, CSN2, MAP3K20, LOC51145, PHF7, IDUA, KLK15, RASSF8, TAF1C,
C3orf36, MAPK4, ADORA1, CNGB1, PIDD1, CACNA1G, DOT1L, CREBBP, FOXN3-AS2, AOC2, GAD2, ELOA2, FUBP3, XYLB, LINC00574, RXFP3, LOC100130331, CNNM1, CACNB3, CCNA1, TEX41, H2AC13, RUSC2, EFNA2, PIK3R3,
DMWD, SH2B1, ZNF440, SLC19A4P, ATXN2, BMP1, LILRA1, EIF3E, ONECUT1, SCN2B, PLA2R1, ALMS1, FSTL4, ARHGEF4, ZC4H2, CTNNA1, CDADC1, VPS53, NISCH, CHRNA4, DALRD3, SCMH1, STUB1, KIF3C, CEND1,
SHANK2, MMP24, OR2F1, KLHL27, LOC100505870, MBD2, NIPAL3, TCL1B, GTPBP10, N4BP2L1, UBQLN4, TMEM74B, DELE1, EAPP, MTHFSD, ABI2, NRL, H2BC15, GNAO1, FANCA, TECPR2, PDC, GUCA1A, CD101, VEZT,
NR5A1, IFT38, ZNF174, GK2, SPG21, TAF7L, SP4, ITGA8, RIMS2, RGS12, TNFSF8, ST8SIA2, RFX3, KCNK13, CASS4, CPN2, ZFTRAF1, HECA, TMEM94, IFNA21, TREX1, MSX2, SRY, FGFR4, DLX4,
HTR1A, CRYGB, RAB40A, DYNC1I2, POU3F3, TRPC2, CACNG2, CYLC2, ERC2-IT1, KLHL22, LOC257152, TCL1A, NAG18, GMIP, DRP2, ADCY9, LPAR2, OR2J3, GPR135, PPFIA2, FBXW10B, PMPCB, SNN, ALX4, SYNJ2,
SLC66A3, GNAZ, TEK, TMEM144, OR2B6, ZNF79, PRRC2C, ANXA2P1, NCOA2, MEF2D, TTC22, TMOD2, TPSG1, CCDC87, LILRA5, KRT83, ZNF613, MAP3K9, TCP10L, CALD1, RPS6, PMS2P3, TPP1, GNB5, UNC93A

Down-regulated or lower (300):
ABCC6, ABHD10, ABHD8, ACTN3, ADRA1B, ALLC, ANAPC10, ANAPC13, ANK1, ANKRD49, APTX, ARAF, ARAP1, ARMC8, ASMT, ASTE1, ATAD5, ATF7, ATP6V0A2, AVL9, BMP8B, BPY2, BRD7P3, C11orf24, C11orf58,
C8A, CACNG1, CCDC59, CCDC82, CCDC86, CCL16, CCNF, CCZ1, CD160, CD164, CDK1, CDK4, CENPM, CERT1, CHPF, CLEC2D, CMA1, CNBP, CNGB3, CNKSR2, COL13A1, COL19A1, COPE, COPS3, COPS5,
COTL1, CPS1-IT1, CRHR2, CSF2RA, CTPS2, CXCR3, CYB561, CYCS, CYP21A2, CYP2C19, CYREN, DAB2, DCC, DDX28, DIAPH3, DKC1, DNAJA1, DNAJC9, DOLPP1, DR1, DTNB, EEF1E1, EIF4EBP1, ELF2, EPS15L1,
FAM204A, FBP2, FBRS, FBXO22, FGF23, FHL3, FLOT2, FOSL1, FOXC2, FOXH1, FOXN1, FRMD8, GABARAPL2, GART, GCNT2, GEMIN2, GNG12, GNL3LP1, GPATCH4, GPR107, GPR32, GPR37L1, GRAMD1C, GTF2A2, GTPBP1,
H2AX, HBS1L, HERC3, HIF1A, HLA-DQB1, HLCS, HMGN2, HNRNPAB, HNRNPDL, HSPA14, HTR1D, HTR6, HUWE1, HYDIN, IKZF2, INTS5, IQSEC3, ITCH, ITGAE, JPT2, KCNA10, KCNC2, KCNC4, KIF22, KIFC1,
KLHL25, KRT85, KRTAP5-9, LAMA1, LARP4B, LFNG, LINC02249, LOC100129250, LOC80054, MAP2K5, MAPK1IP1L, MAPK8IP1, MCM6, METTL2B, MIEF1, MIPEP, MLL4, MLYCD, MNAT1, MON2, MPI, MTNR1B, NACA, NBL1, NDUFAF5,
NELFCD, NEMP1, NEURL1, NFX1, NIN, NMBR, NOC2L, NOL9, NR3C1, NRF1, NSUN6, NUDT6, NUP188, NUP210, NUP85, NUP88, OBSCN, OPN1SW, OR3A2, OR7A17, PAICS, PATZ1, PCDHGA11, PEX1, PFDN1,
PFN1, PHC2, PHF8, PIK3R4, PLOD3, POLE, POLG, POLR2A, POLR3E, POLR3F, PPIE, PPP1R3A, PPP1R3D, PRKCG, PRKN, PROZ, PRR14, PRSS22, PSG11, PSMB1, PTBP1, PTDSS1, PTPRS, PUF60, PXN,
RAB3IL1, RAD51, RAD54L2, RANBP10, RASGRF1, RASSF1, RBMY2FP, RCE1, RFC1, RND3, RNF40, RPA1, RPAIN, RPE65, RPIA, RPL12, RPL23A, RPL24, RPL27, RPL30, RPL5, RPL7, RPL7A, RPL9, RPN1,
RPS12, RPS15, RPS15A, RPS18, RPS24, RPS29, RPS3A, RPSA, RRH, RYR2, S100A5, S1PR2, SCFD1, SCTR, SHARPIN, SIKE1, SLC12A6, SLC24A1, SLC9A5, SMARCC1, SMG7, SMG8, SMIM2, SMIM8, SMYD5,
SNCG, SNRNP40, SRCAP, SRSF3, STAG1, STAG3L4, STMN3, STT3A, STYK1, SUV39H1, TAF4, TAS2R16, TBX6, TDRKH, TIMP1, TLE1, TMEM109, TMLHE, TOMM34, TOP3A, TP53TG5, TRIM3, TRIP11, TTC38, TXLNA,
TXNDC15, TXNDC9, UBA6, UBE2C, UBE3A, UCHL5, UCP3, USP19, USP39, USPL1, VAC14, VDAC1, VSX1, VWA7, XCR1, YKT6, YME1L1, ZBTB14, ZBTB7C, ZC3HAV1, ZCCHC4, ZFR, ZKSCAN8, ZNF33B, ZNF671
